CRCGN015_MCF10A.WT.HP_24H:H18
Homo sapiens, Harmonizome dataset Carcinogenome Chemical Perturbation Carcinogenicity Signatures

2-(chloromethyl)pyridine.hcl 11.05 um perturbation at 24 h in MCF10A.WT.HP (Carcinogenome)

Set type: small molecule perturbation
Association: gene-small molecule perturbation associations by differential expression of gene following small molecule perturbation
Measurement: gene expression by L1000 assay

Increased expression (9):
AGL TBPL1 RRS1 E2F2 SSBP2 MSRA PDIA5 CYCS MAP3K4

Decreased expression (12):
MAPK13, PIK3C2B, BASP1, RAI14, VPS28, ERBB2, TENT4A, ATP11B, ARID4B, FAIM, EXOSC4, RASL11B
